LJP007 A549 24H-dasatinib-0.37
Homo sapiens, Enrichr library LINCS L1000 Chem Pert

Set type: genes differentially expressed after treatment with a drug or compound
Resource: https://clue.io/

Up-regulated or higher (20):
AKR1C1 AKR1C2 ASS1 CA12 CYP1B1 DERA FCGBP FGFR2 GPNMB IRS2 LGR4 NUPR1 PTGS2 PXDN RAP1GAP RCBTB2 RNASE4 SELENBP1 SYBU TMT1A

Down-regulated or lower (6):
- MAGEA6 (MAGE family member A6)
- MEF2C (myocyte enhancer factor 2C)
- TBX2 (T-box transcription factor 2)
- SPINK2 (serine peptidase inhibitor Kazal type 2)
- TPM1 (tropomyosin 1)
- ASCL1 (achaete-scute family bHLH transcription factor 1)
